# CPC006 MCF7 6H-BRD-K59962020-10.0

Organism: Homo sapiens
Source: Enrichr library LINCS L1000 Chem Pert
Set type: genes differentially expressed after treatment with a drug or compound
Resource: https://clue.io/

Up-regulated or higher (22):
- BID (BH3 interacting domain death agonist)
- NOTCH1 (notch receptor 1)
- ADH5 (alcohol dehydrogenase 5 (class III), chi polypeptide)
- TRIM13 (tripartite motif containing 13)
- CLEC16A (C-type lectin domain containing 16A)
- GYG2 (glycogenin 2)
- ESR1 (estrogen receptor 1)
- CCR9 (C-C motif chemokine receptor 9)
- BHLHE40 (basic helix-loop-helix family member e40)
- AP1M2 (adaptor related protein complex 1 subunit mu 2)
- RETREG2 (reticulophagy regulator family member 2)
- CACNG5 (calcium voltage-gated channel auxiliary subunit gamma 5)
- SMNDC1 (survival motor neuron domain containing 1)
- ASRGL1 (asparaginase and isoaspartyl peptidase 1)
- GLO1 (glyoxalase I)
- CACNG4 (calcium voltage-gated channel auxiliary subunit gamma 4)
- DNAH9 (dynein axonemal heavy chain 9)
- COPZ2 (coat protein complex I subunit zeta 2)
- SLC27A3 (solute carrier family 27 member 3)
- CA14 (carbonic anhydrase 14)
- CYP3A43 (cytochrome P450 family 3 subfamily A member 43)
- ATP6V1E1 (ATPase H+ transporting V1 subunit E1)

Down-regulated or lower (13):
PCMT1, ZNF862, AAGAB, EED, MELK, ATXN2L, ASGR1, TUBB6, ELOC, CCDC81, BZW1, BSPRY, GORASP2
